Organism: Homo sapiens
Source: Enrichr library LINCS L1000 Chem Pert Consensus Sigs
Set type: genes differentially expressed after treatment with a drug or compound
Resource: https://maayanlab.cloud/sigcom-lincs/#/Download

Up-regulated or higher (242):
A2M ACP5 ACSM3 ACTA1 ACTG2 ADAM28 ADO AGL AGR2 ALDH1A3 AMACR ANKRD49 APOBEC3B ARL2BP ARL6IP5 ASPM ASPN ASRGL1 AZGP1 BAD BCHE C1R C3AR1 C4BPA CADM1
CALU CCL2 CCL4 CCNB2 CCNG2 CCR1 CD14 CD163 CD2 CD84 CD9 CDC20 CDC5L CENPU CEP55 CEP76 CHRDL1 CILP CIT CITED2 CLEC2B COL15A1 COL6A2 COQ8A CORO1C
CP CPA3 CPM CRNKL1 CRYM CSF1R CTSK CUX2 CXCL14 CYP1B1 DDAH1 DES DIO1 DIXDC1 DKK1 DPM3 DYNLRB1 EGR2 ELK4 ELP5 EMP3 ENC1 ENPP4 EPHA3 ESRP2
EVI2A F12 FBLN1 FCGR2B FHL1 FILIP1L FOXA1 FOXC1 FPR3 GALNT3 GEM GHR GLUL GNMT GPNMB GRB14 GREM1 GSE1 GUCY1A1 HAUS3 HDAC9 HNRNPH2 HOMER3 HP HPGDS
HSD17B6 HSPA8 HSPB8 HTR2B IFI6 IFIT1 IGF2BP3 IL7R IPO13 IRF9 ISG15 ITM2C KCNMB1 KCNS3 KIF20A KLK3 KLRK1 LGALS8 LTF MAFB MB METRN MFAP3L MGP MIS12
MITF MLPH MMP7 MMP9 MREG MS4A4A MS4A6A MSRB1 MT1M MUC5B MXRA5 NAT1 NDC80 NEU1 NINJ2 NKX2-2 NKX3-1 NME3 NRIP3 NTS NUDT11 OAZ3 PAGE4 PCGF1 PCSK1N
PDGFC PDLIM3 PDP1 PECR PIMREG PLAAT4 PLEKHF2 PLN POSTN PPP1R1A PRDX2 PRKCB PRR7 PRRX1 PRUNE2 PTK7 RAB23 RAB27A RAD23B RAMP1 RBP4 RCAN2 RHOB RNASE1 RNF130
RNFT1 RRM2 RRP8 SALL1 SCGB1D2 SCGB2A2 SCNM1 SDC2 SDS SERPINF1 SGPP1 SIGLEC1 SLA SLC3A1 SMC1A SMG8 SNX10 SNX7 SORBS1 SPC25 SPDEF SPON2 SPP1 ST3GAL6 STK26
STK39 SULF1 SUV39H1 SYT1 TARP TBL1X TEFM TERF2IP TF THBS4 TIMP2 TK1 TLK2 TLR1 TMEM106C TMEM158 TMEM70 TMSB15A TNC TNFSF10 TOX3 TPSAB1 TPSB2 TRAPPC3 TRIB2
TRIM37 TRIM38 TRPS1 TTC39A TTK TXNDC9 TXNIP TYROBP UBQLN2 VCAM1 VPS28 VPS72 WASHC4 YTHDF1 YWHAH ZBTB18 ZNF395

Down-regulated or lower (245):
ABLIM1, ADA2, ADAM19, ADD3, AKR1B1, AKR1B10, ANXA3, AQP3, ASNS, ATP10B, ATP1A1, ATP1B3, AZU1, BAG1, BASP1, BMP2, BTG3, CALML3, CD55, CDC42SE1, CDH17, CEMIP, CEMIP2, CLCA4, CLIC5,
CLINT1, CLTB, CMPK1, COX5A, CRCT1, CRNN, CSGALNACT1, CSTA, CTTN, CXADR, CYP4B1, DDIT4, DFFA, DHRS2, DOCK6, DOCK9, DPEP1, DSC3, DSG3, DUOX1, DUOX2, EDN3, EHBP1, EIF1AY, EIF4EBP1,
ENPP2, EPS8L2, ETS2, EVPL, FABP5, FABP6, FABP7, FBL, FBXO21, FHL2, FKBP11, FOLR1, FSCN1, FXYD5, G3BP1, GGH, GIMAP6, GJA1, GLI3, GNAS, GNG11, GOLGA8A, GPA33, GPATCH8, GPD1L,
GPRC5A, GSTP1, HACD2, HEG1, HEPH, HEY1, HMGA1, HOPX, HSD11B2, ID1, ID3, IFITM1, IFITM2, IFITM3, IL2RG, ISG20, ISOC1, ITIH5, JCHAIN, KDM5D, KLF5, KLHL3, KLK10, KLK5, KLK7,
KRT14, KRT16, KRT17, KRT5, KRT6B, KRT81, LARP1, LGALS4, LRP4, LXN, LY75, MAB21L2, MAGEA12, MAGEA3, MAGEA6, MALL, MALT1, MAN2B1, MAP2K2, MBD2, MDFIC, MECOM, MFNG, MID1, MSX1,
MT1H, MT2A, MYO15B, MYOF, NBEAL2, NEBL, NEDD9, NEFM, NETO2, NFIB, NFIC, NFKBIB, NID1, NID2, NME1, NOLC1, NOVA1, NRN1, NSG1, OGG1, OLFM4, OLFML2A, PAPPA, PCYOX1L, PDCD4,
PDE1A, PDLIM2, PEG3, PER1, PGD, PGF, PI3, PIM1, PIP5K1B, PKP2, PLAC8, PLAGL1, PLCE1, PLIN3, PLOD3, POLR2I, POU2AF1, PPP1R15A, PPP1R16B, PRSS3, PSMG1, PTCH1, PTGS2, PUF60, RAC2,
RASSF2, RBP1, RFTN1, RHCG, RORA, RPN2, RPS27L, RUBCNL, S100A2, SEL1L3, SEMA3B, SERPINB5, SERPINB9, SFRP1, SGCE, SH3YL1, SIGMAR1, SKP1, SLC39A4, SLC6A14, SLC7A1, SLC7A7, SLPI, SLURP1, SMAGP,
SMCO4, SORBS3, SPINK5, SPOCK2, SPRR1A, SPRR1B, SPRR2B, SPRR3, SRGN, SRM, STAR, STC2, STXBP2, SUCLG2, TCF4, TFDP1, TFF1, TFPI2, TFRC, TGFB1, TGFBI, TGFBR3, TGM1, TICAM1, TIMM9,
TM4SF1, TM9SF2, TMEM243, TP53I3, TPM2, TRIM16, TRIM22, TRIP10, TRIP6, TUBB2B, UBE2A, UBE3C, UFM1, USP6NL, USP9Y, VIM, WASF2, XPNPEP1, XPO7, ZBTB38

Set: Butamben
